Set: HNF4A
Species: Homo sapiens
Database: Harmonizome dataset CM4AI KOLF21J CRISPRi Gene Perturbation Atlas
Description: hepatocyte nuclear factor 4, alpha. The protein encoded by this gene is a nuclear transcription factor which binds DNA as a homodimer. The encoded protein controls the expression of several genes, including hepatocyte nuclear factor 1 alpha, a transcription factor which regulates the expression of several hepatic genes. This gene may play a role in development of the liver, kidney, and intestines. Mutations in this gene have been associated with monogenic autosomal dominant non-insulin-dependent diabetes mellitus type I. Alternative splicing of this gene results in multiple transcript variants encoding several different isoforms. [provided by RefSeq, Apr 2012] (NCBI Entrez Gene Database, 3172)
Set type: gene perturbation
Association: gene-gene perturbation associations by differential expression of gene A following perturbation of gene B
Measurement: gene expression by RNA-seq

Increased expression (196):
AVP, PPP1R3A, AMN, SCEL, SDSL, RDH8, ABCD2, HTR3E, PCDHGB4, TAF7L, FMR1NB, DPEP2, NR5A1, MRC1, AKR7L, NAA11, EPHB3, APOD, RSPO1, FGD2, SIGLEC9, SERPINA12, FOLR2, PAX2, OR2J2,
GSTM5, IGFL4, PCDHB1, GPR151, CABS1, GABRA6, SSTR3, ASGR2, BMP3, ACY3, DIO3, OR5V1, MYH1, CRX, MS4A18, OR1L4, C9orf153, C16orf82, TRIM77, LYZL6, GYPA, TAS2R1, OR4D9, VTN, TMPRSS6,
FRG2C, SPEM1, ALX4, ZAR1, GBP7, MT3, NECTIN4, LORICRIN, CCDC190, ODAPH, PPP1R2C, PPDPFL, GSG1L2, SMIM43, LY6S-AS1, PNMA6F, CYLC1, GRAP, FAM228A, SLC6A7, SLC6A4, C1QTNF9, ALB, GPR6, PTTG2,
PTPRH, NXPE1, CATSPER3, ZIC4, SLAMF9, APOBEC4, EXOC3L4, CLDN22, C2CD2, LRRC72, HNF1A, LOC124906892, MAS1, UBQLNL, IL1A, HOPX, P2RX6, FAM25C, CFH, CROCC2, SLITRK6, FUT6, FBXO47, CDRT15L2, SLFN12L,
FOXE3, ZNF679, CRYBB2, MYF6, CXCR6, CYP1A2, C2CD4A, HGFAC, PMP2, FEZF2, CHRFAM7A, IFNL4, LRRC74A, TMTC2, OR14J1, REG1A, FOLH1, WNT10B, NEUROD2, GHRH, TPRX1, CD3G, DSPP, TPH1, ABCA6,
IFNK, CLCA2, CHAT, CYP2W1, CD84, SYNGR4, PRAP1, MSLN, SNRPD3, PATE2, LYZL1, SLC17A3, TMEM238, SKIDA1, ADGRB1, PLTP, BAG3, RPL28, ABCA1, ZNF687, MGAT2, ZNF77, ARHGEF1, CDH18, COL18A1,
ISYNA1, FTH1, DYNC2LI1, TMEM250, XCL1, ACE2, NFKBIE, CBS, SLC8A2, PHF10, DHX16, EXOSC1, CIB2, CRHBP, UBE3B, SLC26A3, SESN1, CFAP100, GLOD5, IL18BP, FUBP1, TEX10, SHF, CCM2, DDX25,
TMEM35A, YPEL5, TBCC, TESMIN, SRP14, KAT14, COPB2, FIGNL2, POLR3GL, ZNF136, ADO, ACTL10, FGF22, LAMA3, SMUG1, RPL18A, ZER1, TMA16, BMP7, PCED1B, ADPRM

Decreased expression (112):
GRID2, GRIN3B, RAB5C, CCDC27, TMIGD3, KIF19, IFT38, PIWIL3, FAN1, VDR, POTEF, PLA2G2A, NDUFA7, MEIS1, SLC38A5, BMERB1, KHDC3L, NPAP1, GALNT15, APOL6, RERGL, CABP4, PRELP, OR10A2, ZNF556,
SOWAHB, ADTRP, PNOC, LOXL4, B3GNT9, GIMAP4, ZNF189, IHO1, SMPX, CXCL13, PROP1, H2BC1, TH, MRNIP, PGR, SLC38A3, AOPEP, SLC7A9, LY6K, LST1, TBC1D28, ZNF99, FOXD1, STMN4, APOH,
CCR9, GNA15, C11orf96, ELF2, LTBP2, RASGRF1, DES, HAUS5, SERPINI1, ATRX, HNRNPUL1, BATF3, ALG3, USP34, RMND5B, SLC6A16, KIAA0825, ATF7IP2, ZNF75A, FNIP1, C1orf74, CNTRL, COX7A1, SPEF1, NAALADL2,
FCRLB, TOX2, SLC10A3, ZNF169, SULF2, ATP9B, MCCC1, GBF1, ATG9A, SELENOI, FAM217A, GTF2E1, SYT1, AK5, LRRC32, MAP3K4-AS1, H2AC13, GTF3C1, SLC38A8, PNMA8B, MMP19, HTR4, FARP1, TERF1, MAST1,
MICAL3, DCAF10, TIAM1, PDZD2, DEGS2, QRICH2, ARHGAP32, AHNAK2, ZNF100, OR6A2, TCF7L1, NLRP1
